Organism: Homo sapiens
Source: Enrichr library Old CMAP
Set type: genes differentially expressed after treatment with a drug or compound
Resource: http://www.broadinstitute.org/cmap/

Up-regulated or higher (100):
GRIK5 DNMT3A HOMER3 CD7 CACNB1 COL10A1 TK2 FAM224A TGM4 NNMT BMP1 KIDINS220 MMP24 SNAI2 ADCY9 MBNL2 CLIC5 DCHS2 COLEC12 TXNRD3 HRK TYMS GFER DHRS12 KRT16
ZHX3 CLCN7 LDB3 ZZEF1 TMF1 RCN3 PLSCR2 NIPAL2 C1orf54 LRRC61 A4GNT TRMT9B CTSZ SLCO1A2 SLC22A1 RNF43 CBX2 SLC17A7 DUSP1 TGFB2 ANXA10 SPINK5 MED25 HS3ST1 NPY2R
OGFR HSD17B6 MMP7 BTRC ALPK1 DOC2B TRD MAS1 EN2 ABCC8 LOC729991 SPARC CCT6B RASL11B TP53I11 LIME1 MRPS18C KCNJ9 NR4A1 RUNX1 LOC100288765 KIAA0319L ZC2HC1C SCN1B EDA
PLP1 THBD PLAT SLC18A1 CABP1 PER1 ARID5A CFTR EVI2B HIVEP3 TP63 SH2B1 IGL MBNL3 CPT1A SERHL2 CACFD1 NCOR2 MXD4 ITGA2B SCNN1A ITGB7 CRB1 NFKBIB PSG1

Down-regulated or lower (100):
RARS1 LOC729806 PAFAH1B2 CXCL8 HSD17B8 KPTN CCDC71 RHOBTB2 SLC14A1 F8 KDM4D TINAGL1 IPPK SLC46A3 C1orf105 ZNF675 CTSO STARD3 DTWD1 ZNF350 ANKRD26 TEP1 CCDC68 KBTBD11 CSF1R
RWDD3 LYPD3 NOL12 EXOC5 ZW10 SLC12A6 ERAP2 RASA2 H2AC14 OVGP1 PRR16 B4GALT2 FAM169A CDKN2D FBXL15 LRP3 RNF122 LMAN1 MARCHF3 SLC20A2 IL7R NPFFR1 BRIP1 BEX4 MAP3K20
LOC100288939 TNKS2 NUS1P3 PDE12 ETAA1 MANBA STAG3 GLS2 DNAL4 DEPTOR LPAR6 PLA2G7 MAGOHB JUNB C9orf40 KRT9 SNAPC2 OPA3 FAM184A PPP1R9A INCENP MCM9 IL1B CCNJL PHC1
UEVLD PDGFRL CARD8 CHM NUDT2 GPR3 MFHAS1 OTUD3 LOC729164 SMAD7 C1R HIRA TRIM25 FBXO3 GPR39 PAX9 COG7 TMEM242 EXOC6B CBL ZNF862 H2BC4 H4C5 BORA MOXD1

Gene set: fluorometholone-5771
